Organism: Mus musculus (genes given as human orthologs)
Source: ChEA3 benchmark signatures
Content: genes that go down after a single transcription factor is knocked out, knocked down or overexpressed (GEO study)

Genes (314):
ACTB, ACTG1, AHCY, ANAPC5, ANP32B, ANTKMT, ANXA3, AP1M1, AP2M1, ARHGAP11A, ARHGDIA, ARL6IP1, ASPM, ATP5F1B, ATP5MC1, ATP5PB, ATP6V0C, BANF1, BASP1, BCAP31, BEX2, BIRC5, BUD31, C1QBP, CACYBP,
CALM1, CALM2, CALR, CAMK2B, CAPNS1, CBFB, CCNA2, CCNB1, CCND1, CCND2, CCNG1, CCT2, CCT3, CCT5, CCT6A, CCT7, CDC20, CDCA8, CDK1, CDK2AP1, CDK4, CDKN1A, CFAP20, CFL1, CHST7,
CKAP2, CKB, CKS1B, CKS2, CLK3, CLPTM1L, CNBP, CNN3, CRIP2, CRTAP, CSE1L, CYC1, CYCS, DDAH2, DDIAS, DDX1, DDX3X, DEK, DENND2A, DHX15, DNAJC9, DUSP4, DUSP6, EEF1A1, EEF1G,
EGR1, EI24, EIF3A, EIF3B, EIF3D, EIF3G, EIF4A1, EIF4G2, EIF4H, EIF5A, EPHX1, ERH, ERO1A, FAT1, FBL, FEN1, FKBP1A, FKBP3, FLNB, FSCN1, FSTL1, FTH1, FUS, G3BP1, GALNT2,
GAP43, GAR1, GARS1, GCSH, GDI2, GET3, GLRX5, GNB2, GOLM1, GPX1, GSTP1, GTSE1, H2AX, H2AZ1, H3-3B, HIP1, HMGB1, HMGB2, HMGN1, HNRNPA2B1, HNRNPA3, HNRNPAB, HNRNPF, HNRNPK, HNRNPU,
HSP90AA1, HSP90AB1, HSPA5, HSPD1, IER3, IGFBP2, IGFBP3, IGFBP4, ILK, IMPDH2, IPO5, ITGA6, JPT1, KARS1, KPNA2, LAPTM4B, LGALS1, LHFPL6, LRRC59, LSM4, MAD2L1, MAGED1, MANF, MCM5, MCM7,
MDH1, MDH2, MEST, METAP2, METRN, MKI67, MMP15, MORF4L1, MORF4L2, MRFAP1, MRPL12, MRPS6, MRTO4, MYBBP1A, MYC, MYO18A, NAA38, NCKAP1, NDUFB8, NDUFV2, NEDD4, NES, NHP2, NME1, NME2,
NONO, NPM1, NR1I4, NSFL1C, NUCLEOLIN, NUDC, NUTF2, OAZ1, ODC1, OLFM2, OLIG1, OLIG2, PBK, PCBP1, PCNA, PEBP1, PFN1, PGLS, PHGDH, PIMREG, PLK1, PLK2, PMP22, POLD2, POLR2B,
POLR2M, POMP, PPA1, PPIA, PPIB, PPM1G, PPP1CA, PPP1CC, PPP1R14B, PPP4C, PRDX1, PRMT1, PRMT5, PRPF8, PRR18, PSMA4, PSMB2, PSMB5, PSMB6, PSMB7, PSMC5, PSMD12, PSMD14, PSMD6, PTBP1,
PTGES3, PTMA, PTN, RAB31, RACK1, RAN, RANBP1, RBBP7, RBM3, RBM45, RBMXL1, RCC2, RFX4, RHOQ, RNF187, RNPS1, RPA1, RPL19, RPL27, RPL36AL, RPL4, RPL7A, RPL8, RPLP0, RPS2,
RPS27L, RPSA, RRM1, RRM2, RUVBL2, SEPTIN9, SERBP1, SERPINE2, SET, SHISA4, SLC25A3, SLC25A5, SLC5A3, SMC4, SNRPB, SNRPD2, SNX17, SPRY1, SPTAN1, SQLE, SRM, SRSF1, SRSF9, SSRP1, STIP1,
STMN1, SUMO2, TCP1, TEAD2, TFDP1, TIMM13, TIMM17A, TIMM23, TIPIN, TK1, TLE5, TMA7, TMEM259, TMSB4X, TNC, TOMM20, TOMM40, TPM3, TPM4, TRIM28, TUBA1A, TUBA1B, TUBB2A, TXNRD1, UBA52,
UBC, UBE2C, UBE2S, UBE2V1, UHRF1, USP1, VCP, VDAC2, VDAC3, VIM, XIST, YBX1, YBX3, YWHAH

Experiment: FOXO1 KO MOUSE GSE18308 CREEDSID GENE 1168 DOWN
